Gene set: BRD-A81282034_-666_MCF7_6.0_h_10.0_um
Species: Homo sapiens
Database: Harmonizome dataset LINCS L1000 CMAP Signatures of Differentially Expressed Genes for Small Molecules
Set type: small molecule perturbation
Association: gene-small molecule associations by differential expression of gene following small molecule perturbation
Measurement: gene expression by L1000 assay

Increased expression (60):
- 1060P11.3
- ABCB6 (ATP binding cassette subfamily B member 6 (LAN blood group))
- ABHD4 (abhydrolase domain containing 4, N-acyl phospholipase B)
- ADGRG2 (adhesion G protein-coupled receptor G2)
- AKR1B10 (aldo-keto reductase family 1 member B10)
- AKR1C1 (aldo-keto reductase family 1 member C1)
- AKR1C2 (aldo-keto reductase family 1 member C2)
- AKR1C3 (aldo-keto reductase family 1 member C3)
- ALDH3A1 (aldehyde dehydrogenase 3 family member A1)
- ASNS (asparagine synthetase (glutamine-hydrolyzing))
- ATP2B1 (ATPase plasma membrane Ca2+ transporting 1)
- BTG1 (BTG anti-proliferation factor 1)
- CA12 (carbonic anhydrase 12)
- CBR3 (carbonyl reductase 3)
- CCND2 (cyclin D2)
- CD163 (CD163 molecule)
- CHAC1 (ChaC glutathione specific gamma-glutamylcyclotransferase 1)
- CIAO3 (cytosolic iron-sulfur assembly component 3)
- CRISP3 (cysteine rich secretory protein 3)
- CYP1B1 (cytochrome P450 family 1 subfamily B member 1)
- DNAJB1 (DnaJ heat shock protein family (Hsp40) member B1)
- DUSP5 (dual specificity phosphatase 5)
- EPHX1 (epoxide hydrolase 1)
- FOSL1 (FOS like 1, AP-1 transcription factor subunit)
- FOXO1 (forkhead box O1)
- G6PD (glucose-6-phosphate dehydrogenase)
- GARS1 (glycyl-tRNA synthetase 1)
- GCLC (glutamate-cysteine ligase catalytic subunit)
- GCLM (glutamate-cysteine ligase modifier subunit)
- GNG11 (G protein subunit gamma 11)
- HMOX1 (heme oxygenase 1)
- IL6ST (interleukin 6 cytokine family signal transducer)
- MAN1A1 (mannosidase alpha class 1A member 1)
- ME1 (malic enzyme 1)
- MSRB1 (methionine sulfoxide reductase B1)
- NQO1 (NAD(P)H quinone dehydrogenase 1)
- OPN3 (opsin 3)
- PGD (phosphogluconate dehydrogenase)
- PIR (pirin)
- PRKCB (protein kinase C beta)
- RHCG (Rh family C glycoprotein)
- RNF167 (ring finger protein 167)
- SEL1L3 (SEL1L family member 3)
- SERPINE2 (serpin family E member 2)
- SLC7A11 (solute carrier family 7 member 11)
- SORBS2 (sorbin and SH3 domain containing 2)
- SULT1A1 (sulfotransferase family 1A member 1)
- TALDO1 (transaldolase 1)
- TGFBI (transforming growth factor beta induced)
- TKT (transketolase)
- TNFRSF11B (TNF receptor superfamily member 11b)
- TNFRSF1A (TNF receptor superfamily member 1A)
- TPD52L1 (TPD52 like 1)
- TRIM16 (tripartite motif containing 16)
- TSKU (tsukushi, small leucine rich proteoglycan)
- TSPAN7 (tetraspanin 7)
- TXNRD1 (thioredoxin reductase 1)
- UCHL1 (ubiquitin C-terminal hydrolase L1)
- WIF1 (Wnt inhibitory factor 1)
- WNT5A (Wnt family member 5A)

Decreased expression (50):
AKAP12 APOLD1 AZGP1 CAPG CCNE2 CD36 CST1 CTSH DEPP1 DLK1 DPT ENPP2 FAR2 GAGE3 GAS1 GLUL GPC3 HES1 HNMT IFI27 IFIT1 IFITM3 IQGAP1 KRT7 LGALS1
MAGEA3 MAGEA6 MEIS2 MINDY1 MT1E MYBPC1 NFIB NR4A2 NREP PIP PLEKHM1 POSTN RAPGEF5 RGS5 RIN2 SCGB1D2 SCGB2A2 SHB SNX7 SOX4 SOX9 SPARC TFRC TUBA1A VCAN
